Organism: Homo sapiens
Source: Enrichr library LINCS L1000 Chem Pert Consensus Sigs
Set type: genes differentially expressed after treatment with a drug or compound
Resource: https://maayanlab.cloud/sigcom-lincs/#/Download

Up-regulated or higher (246):
ACAP1 ACTA2 ACTG2 ADAM28 ADD3 ADGRA3 AGBL2 AGR2 AHI1 AK4 AKAP12 ALAD AMACR ANP32E ANXA1 AQP4 AQP9 ARHGAP26 ATP5MC2 ATXN1 AUTS2 AZIN1 B2M BAALC BBOF1
BBOX1 BCL3 BCLAF1 BCR BIN1 BPHL BSPRY C1QTNF3 C5AR1 CACNA1A CAPN3 CCL5 CCN2 CCNB1IP1 CD14 CD2 CD4 CD74 CD9 CDCA4 CENPF CEP55 CES1 CHL1 CIAO3
CLDN3 CLDN4 CLDN8 CLEC5A CNN1 CRYL1 CSRP1 CTSB CXCL3 CXCL5 CXCL8 CYP1A1 CYP46A1 DACH1 DCLRE1C DHTKD1 DNAJB1 DRC9 DYNC1I1 EFHC2 EFNB2 EHF EIF3L ELF3 ELF5
EMP1 ENC1 ENO2 EPHB2 ERAP2 ERBB4 ETNPPL EYA2 FABP7 FAM107A FAM171A1 FAR2 FCER1G FCN1 FGF1 FKBP10 FMO2 FMO3 FOXC1 FOXG1 FOXJ1 FXR1 FZD7 GABRA2 GABRP
GDI2 GFAP GGH GHR GLUL GNA13 GNA15 GNAQ GPM6B GRIA2 GSN HAT1 HDHD3 HLA-A HLA-DPB1 HLA-DQA1 HLA-DRA HMGCL HSPA2 ID4 IDH2 IFRD2 IGFBP2 IL2RG INHBA
KDM3A KIF11 KIF14 KIF1B KIF5B KLF6 KLF9 KLHL2 KLHL24 KRCC1 LETMD1 LGR5 LMO4 LRRC17 LRRC23 LTF LYZ LZTS3 MAPK1 MECOM MGP MICAL2 MLF1 MNAT1 MXI1
MYB MYCL MYLK NCALD NCOA1 NDRG2 NFATC3 NFIB NME4 NME5 NR2F1 NRIP3 NRN1 PADI2 PAN2 PAQR6 PBK PCCA PCDH9 PCP4 PFKP PIK3R1 PLAUR PLBD1 PLCB1
PLEKHB1 PLOD2 PLTP PNKP POLR2I PON2 PROM1 PRUNE2 RAD23B RARRES1 RBP1 RELB RFC4 RGS4 RHOB RNF167 RNF43 S100A8 S100B SCAMP1 SCYL3 SDHAF3 SEC14L2 SELL SERP1
SERPINA3 SFRP4 SIPA1L1 SIX1 SLC25A14 SLC27A5 SLC4A4 SLC5A6 SMAGP SMARCA2 SMC2 SMYD2 SNAP25 SORBS1 SORBS2 SOX9 SPATS2L SPOCK2 SPON1 SPP1 STEAP1 STK38L SULF1 SVIL TAPBP
TARBP1 TCN1 TM9SF3 TMEM231 TNFAIP3 TPPP3 TRPS1 TSPYL5 TTC3 TUBA1A TUBB2A TUBB2B TUBB3 UCHL1 UPF2 WAC WWOX YKT6 YME1L1 ZIC1 ZMAT3

Down-regulated or lower (245):
ADCY9, ADGRF5, ADGRG2, ADGRG6, ADIRF, ADM, AHNAK2, AKR1B10, AKR1C1, ALDH1A2, AMIGO2, ANXA4, AQP3, ARG2, ARNT2, ASS1, ATP2A3, AXL, BHMT2, BLVRB, BSG, BST2, C4BPA, C7, CA12,
CA2, CAMK2N1, CARD10, CASP10, CAV1, CAV2, CCL19, CCL8, CCND2, CD40, CD55, CDA, CDH13, CEACAM6, CFD, CFH, CHAC1, CHGB, CHST15, CITED2, CLEC3B, CLGN, CLIC2, CLU, CNIH4,
COL4A3, COL6A2, CPB1, CPE, CRCT1, CRP, CTSA, CXCL11, CXCL14, CXCL9, CYB5A, CYP26B1, CYP27B1, DCHS1, DDX3Y, DHCR24, DKK2, DNAJA3, DPP4, DUSP5, EDN3, EEF1A2, EHD2, EIF1AY, ENOPH1,
EPHA3, EXT1, FAM13B, FBLN2, FGA, FGB, FGFR2, FGG, FKBP4, FLT1, FOXF1, FOXF2, FRZB, FSTL1, FUT1, G6PD, GABRE, GAL, GCG, GCH1, GCLM, GCNT3, GJA1, GPX3, GRK5,
GSTM3, GULP1, HHEX, HMOX1, HPGD, HSD17B2, HSPA8, HSPB8, HTR3A, ID1, IDO1, IFI27, IFIT3, IL18, IMPA2, INAVA, ISG15, ISYNA1, JCHAIN, KCNK3, KCNS3, KDM5D, KDR, KRT8, L1CAM,
LAMA5, LEPROTL1, LGALS3BP, LIN28A, LITAF, LMO2, LPCAT1, LRP8, LY6E, LY96, LYPD3, MAGEA3, MAGEA6, MALL, MEST, MET, MFAP4, MFAP5, MMP2, MOCOS, MS4A1, MTCL1, MTRR, MTUS1, MUC5B,
MXRA5, NAT1, NDNF, NELL2, NID1, NIT1, NME3, NNMT, NOTCH1, NPTX2, NPY1R, NRIP1, NVL, NXN, OPN3, ORC1, OSBPL10, OSBPL3, PAPSS2, PDE2A, PDGFD, PHACTR2, PIEZO2, PLAAT3, PLAC8,
PLCXD1, PLEKHM1, PLK2, POU2AF1, PPL, PPP1R3C, PRDX2, PYCARD, RAB38, RAB8A, RABEP2, RARRES2, RCAN2, RECK, RET, RGS5, RHOF, RPS4Y1, RTN2, S100A14, S100A4, SCAF4, SCGB1D2, SCGB2A1, SCGB2A2,
SCNN1A, SDC1, SDF4, SERPINB5, SERPINB9, SERPINE2, SFN, SHC1, SIK1, SLAMF7, SLC19A2, SLC20A1, SLC30A1, SLC39A8, SLC6A8, SLC7A5, SLCO2A1, SLCO3A1, SLCO4A1, SLPI, SMPDL3A, SNAI2, SPINK1, SPON2, SSR4,
ST6GAL1, ST6GALNAC5, STS, SUB1, TBC1D9, TENT4A, TFPI, TGFB1, TIMP1, TIMP3, TMSB15A, TNFAIP8, VAMP8, WASF1, XK, YTHDC2, ZBED2, ZNF512B, ZNF586, ZNF83

Set: Donitriptan
